Organism: Homo sapiens
Source: Harmonizome dataset LINCS L1000 CMAP Signatures of Differentially Expressed Genes for Small Molecules
Set type: small molecule perturbation
Association: gene-small molecule associations by differential expression of gene following small molecule perturbation
Measurement: gene expression by L1000 assay

Increased expression (45):
- IQGAP2 (IQ motif containing GTPase activating protein 2)
- SOX11 (SRY-box transcription factor 11)
- PLBD1 (phospholipase B domain containing 1)
- MARCHF6 (membrane associated ring-CH-type finger 6)
- AQP9 (aquaporin 9)
- EPHX1 (epoxide hydrolase 1)
- KIF14 (kinesin family member 14)
- TXNRD1 (thioredoxin reductase 1)
- DENND1B (DENN domain containing 1B)
- HMOX1 (heme oxygenase 1)
- CHI3L1 (chitinase 3 like 1)
- MAFB (MAF bZIP transcription factor B)
- C5AR1 (complement C5a receptor 1)
- PLPP3 (phospholipid phosphatase 3)
- GCLC (glutamate-cysteine ligase catalytic subunit)
- TRIB2 (tribbles pseudokinase 2)
- S100A9 (S100 calcium binding protein A9)
- SLC1A3 (solute carrier family 1 member 3)
- COLEC12 (collectin subfamily member 12)
- NR1H2 (nuclear receptor subfamily 1 group H member 2)
- GRIA2 (glutamate ionotropic receptor AMPA type subunit 2)
- PGGHG (protein-glucosylgalactosylhydroxylysine glucosidase)
- AKR1B10 (aldo-keto reductase family 1 member B10)
- COL3A1 (collagen type III alpha 1 chain)
- AMDHD2 (amidohydrolase domain containing 2)
- ALDH3A2 (aldehyde dehydrogenase 3 family member A2)
- CD44 (CD44 molecule (IN blood group))
- PFKFB3 (6-phosphofructo-2-kinase/fructose-2,6-biphosphatase 3)
- SPARCL1 (SPARC like 1)
- RNASE1 (ribonuclease A family member 1, pancreatic)
- MSX1 (msh homeobox 1)
- FIS1 (fission, mitochondrial 1)
- SELENOP (selenoprotein P)
- UGDH (UDP-glucose 6-dehydrogenase)
- GPM6A (glycoprotein M6A)
- 1060P11.3
- ME1 (malic enzyme 1)
- CSRP2 (cysteine and glycine rich protein 2)
- EFEMP1 (EGF-like fibulin extracellular matrix protein 1)
- CYBB (cytochrome b-245 beta chain)
- ASPM (assembly factor for spindle microtubules)
- SLC5A3 (solute carrier family 5 member 3)
- AK4 (adenylate kinase 4)
- CD14 (CD14 molecule)
- FKBP11 (FKBP prolyl isomerase 11)

Decreased expression (29):
- ADD3 (adducin 3)
- ALCAM (activated leukocyte cell adhesion molecule)
- AREG (amphiregulin)
- CCR7 (C-C motif chemokine receptor 7)
- CD24 (CD24 molecule)
- CXCL10 (C-X-C motif chemokine ligand 10)
- CXCL8 (C-X-C motif chemokine ligand 8)
- CYBA (cytochrome b-245 alpha chain)
- DKK1 (dickkopf Wnt signaling pathway inhibitor 1)
- DPYSL2 (dihydropyrimidinase like 2)
- FNBP1 (formin binding protein 1)
- ISG15 (ISG15 ubiquitin like modifier)
- MARCKSL1 (MARCKS like 1)
- MCAM (melanoma cell adhesion molecule)
- NET1 (neuroepithelial cell transforming 1)
- PDCD4 (programmed cell death 4)
- PPIF (peptidylprolyl isomerase F)
- PPP3CA (protein phosphatase 3 catalytic subunit alpha)
- PRPF4 (pre-mRNA splicing tri-snRNP complex factor PRPF4)
- PRPS2 (phosphoribosyl pyrophosphate synthetase 2)
- RPL37A (ribosomal protein L37a)
- TARP (TCR gamma alternate reading frame protein)
- TFF1 (trefoil factor 1)
- TGFBR2 (transforming growth factor beta receptor 2)
- TNFAIP3 (TNF alpha induced protein 3)
- TOB1 (transducer of ERBB2, 1)
- TOX3 (TOX high mobility group box family member 3)
- TSPYL5 (TSPY like 5)
- UFM1 (ubiquitin fold modifier 1)

Set: BRD-K20914082_1,2-dimethyl (3R)-4-oxo-3-(propan-2-yl)-3-(thiophen-3-yl)-1,2-diazetidine-1,2-dicarboxylate_HA1E_6.0_h_10.0_um
